# ursolic acid-5825

Organism: Homo sapiens
Source: Harmonizome dataset CMAP Signatures of Differentially Expressed Genes for Small Molecules
Set type: small molecule perturbation
Association: gene-small molecule associations by differential expression of gene following small molecule perturbation
Measurement: gene expression by microarray

Increased expression (98):
- ERAP1 (endoplasmic reticulum aminopeptidase 1)
- GM2A (ganglioside GM2 activator)
- KIF5C (kinesin family member 5C)
- PEX11A (peroxisomal biogenesis factor 11 alpha)
- SOS1 (SOS Ras/Rac guanine nucleotide exchange factor 1)
- KRT75 (keratin 75)
- MFGE8 (milk fat globule EGF and factor V/VIII domain containing)
- OSBPL2 (oxysterol binding protein like 2)
- MAN2A2 (mannosidase alpha class 2A member 2)
- DNAJC4 (DnaJ heat shock protein family (Hsp40) member C4)
- CACNB2 (calcium voltage-gated channel auxiliary subunit beta 2)
- INO80D (INO80 complex subunit D)
- TBC1D9B (TBC1 domain family member 9B)
- KRIT1 (KRIT1 ankyrin repeat containing)
- MIIP (migration and invasion inhibitory protein)
- MINDY3 (MINDY lysine 48 deubiquitinase 3)
- PDS5A (PDS5 cohesin associated factor A)
- KRT6B (keratin 6B)
- CES2 (carboxylesterase 2)
- LIPG (lipase G, endothelial type)
- TRIM23 (tripartite motif containing 23)
- XIAP (X-linked inhibitor of apoptosis)
- ASIC1 (acid sensing ion channel subunit 1)
- LYPD3 (LY6/PLAUR domain containing 3)
- EXD3 (exonuclease 3'-5' domain containing 3)
- CTNS (cystinosin, lysosomal cystine transporter)
- RPS6KB1 (ribosomal protein S6 kinase B1)
- FGFR1 (fibroblast growth factor receptor 1)
- LMF2 (lipase maturation factor 2)
- RAD17 (RAD17 checkpoint clamp loader component)
- BUB1 (BUB1 mitotic checkpoint serine/threonine kinase)
- DTNB (dystrobrevin beta)
- FNDC3A (fibronectin type III domain containing 3A)
- KANSL1L (KAT8 regulatory NSL complex subunit 1 like)
- LRRC2 (leucine rich repeat containing 2)
- SCN9A (sodium voltage-gated channel alpha subunit 9)
- BBC3 (BCL2 binding component 3)
- GSTM1 (glutathione S-transferase mu 1)
- ICAM1 (intercellular adhesion molecule 1)
- MFN2 (mitofusin 2)
- LMTK2 (lemur tail kinase 2)
- TANK (TRAF family member associated NFKB activator)
- KIAA0753 (KIAA0753)
- PPARD (peroxisome proliferator activated receptor delta)
- LOC257152
- PPP3R1 (protein phosphatase 3 regulatory subunit B, alpha)
- GEMIN8 (gem nuclear organelle associated protein 8)
- DKFZP434C153
- POLL (DNA polymerase lambda)
- OSBPL10 (oxysterol binding protein like 10)
- GOLGA1 (golgin A1)
- MRPS12 (mitochondrial ribosomal protein S12)
- GSK3A (glycogen synthase kinase 3 alpha)
- SH2D3A (SH2 domain containing 3A)
- CFAP410 (cilia and flagella associated protein 410)
- CNGB3 (cyclic nucleotide gated channel subunit beta 3)
- LARGE1 (LARGE xylosyl- and glucuronyltransferase 1)
- PDE3B (phosphodiesterase 3B)
- SARM1 (sterile alpha and TIR motif containing 1)
- TSNAXIP1 (translin associated factor X interacting protein 1)
- COL9A3 (collagen type IX alpha 3 chain)
- MVK (mevalonate kinase)
- AURKC (aurora kinase C)
- RDX (radixin)
- PBXIP1 (PBX homeobox interacting protein 1)
- SLN (sarcolipin)
- SQLE (squalene epoxidase)
- CDK17 (cyclin dependent kinase 17)
- PTPRR (protein tyrosine phosphatase receptor type R)
- ZMYM5 (zinc finger MYM-type containing 5)
- SLC17A5 (solute carrier family 17 member 5)
- MBTPS1 (membrane bound transcription factor peptidase, site 1)
- CNOT8 (CCR4-NOT transcription complex subunit 8)
- SDC2 (syndecan 2)
- TADA2A (transcriptional adaptor 2A)
- SCN11A (sodium voltage-gated channel alpha subunit 11)
- IQCE (IQ motif containing E)
- CREM (cAMP responsive element modulator)
- SNAPC2 (small nuclear RNA activating complex polypeptide 2)
- SP100 (SP100 nuclear body protein)
- CST4 (cystatin S)
- HAUS5 (HAUS augmin like complex subunit 5)
- HYAL4 (hyaluronidase 4)
- HOXB2 (homeobox B2)
- DOCK9 (dedicator of cytokinesis 9)
- PHKG2 (phosphorylase kinase catalytic subunit gamma 2)
- TBC1D30 (TBC1 domain family member 30)
- KERA (keratocan)
- FCF1 (FCF1 rRNA-processing protein)
- LAMC3 (laminin subunit gamma 3)
- MGC12488
- GIT2 (GIT ArfGAP 2)
- TUBGCP2 (tubulin gamma complex component 2)
- SIRT3 (sirtuin 3)
- RBFOX2 (RNA binding fox-1 homolog 2)
- SRSF1 (serine and arginine rich splicing factor 1)
- PEX10 (peroxisomal biogenesis factor 10)
- TMCC1 (transmembrane and coiled-coil domain family 1)

Decreased expression (96):
ADCY7 ADGRF1 AHDC1 AP1B1 APLP1 ARHGEF10L ATAD3A ATF7IP2 BAHD1 BATF3 BNC2 C1orf159 C6orf47 CDADC1 CDH3 CEP131 CFAP69 CHMP7 CIRSR CLSPN COBL CTSK DCLRE1A DFFB DNAJC22
DOCK1 DPY19L2P2 ERF FAM3A FAM53B FHOD1 FOXJ2 FSD1 FZD8 GINS4 GSTT1 H1-6 H2BC11 HERC5 HS1BP3 IL17RB JHY JUNB KCTD7 KIAA0232 KLHL36 LGALS3BP LMBR1L LOC730101 LPAR6
MAP1S MBD5 MBTD1 MECR MED9 MEIS1 MYBBP1A NCAPH NDE1 NR2C2 NXPH4 OR7E47P P3H2 PADI1 PAK6 PAQR6 PDE6C PDE8B PEX26 PGCKA1 PKN1 PLA2G15 PLCB3 PLCD1 POLA2
PORCN PPFIA3 PRRG4 RAB17 RABL6 RNF141 SDC3 SENP2 SLC25A10 SLC9D1 STEAP4 TESK2 USB1 VPS35L WARS2 WDR76 YJU2 ZKSCAN3 ZNF385D ZNF652 ZNF8
